Set: 3,3',4,4'-Tetrachlorobiphenyl 36187 human GSE6878 sample 3273
Species: Homo sapiens
Database: Enrichr library Drug Perturbations from GEO
Study: GSE6878
Set type: genes differentially expressed after treatment with a drug or compound
Resource: http://www.ncbi.nlm.nih.gov/geo/

Up-regulated or higher (288):
A2M AARS1 ABCB1 ABCC2 ACADM AGT AHSG AJUBA AK3 AK4 AKR1B10 AKR1C2 AKR1C3 ALDOA AMBP AMD1 ANP32B APEX1 APOB APOM ARG2 ASAH1 ASNS ATF4 ATP5MK
AUH BCAT1 BIRC2 BNIP3 BNIP3L C3 C4BPB C5 CAMK2N1 CANX CAVIN2 CCN2 CCNB1IP1 CD164 CDKN1B CEBPB CLIC1 CNEP1R1 CNIH1 COASY COPS2 COX7A2L CP CPE CTH
CTSB CYP1A1 DDIT3 DDIT4 DDOST DNAJA2 DNAJB11 DNAJB9 DNAJC12 DPYSL2 DSG2 DSP DUSP6 EEF2 EFNA1 EHBP1 EIF1 EIF2A EIF2S2 EIF2S3 EIF3A EIF3E EIF3L EIF4A2 EIF4B
EIF5 ENPP1 EPB41L4A-AS1 ERBB3 ERLEC1 ERRFI1 ETFB F2 F2RL1 FAM171A1 FAT1 FGL1 FMR1 FN1 FST FTH1 GARS1 GAS2 GAS5 GCLC GFPT1 GHITM GLRX GNL3 GOT1
H1-0 HERPUD1 HINT1 HK2 HSD17B11 HSP90B1 HSPA13 HSPA1A HSPA5 HSPA9 HYOU1 IARS1 IFITM2 IFITM3 IFRD1 IGFBP1 INHBE INSIG2 IRF2BPL ITIH2 ITIH3 JAG1 JTB KLHDC2 LAP3
LGALS1 LGALS3 LOC728825 LYZ MAN1A1 MANF MAP1LC3B MAPK6 MARS1 MMADHC MORF4 MST1 MT-CO1 MT-ND3 MT2A MTHFD2 MYC NACA NARS1 NBPF15 NBPF9 NDRG1 NEDD9 NFE2L1 NFIL3
NONO NORAD NPC1 NPM1 NPTN NQO1 OXA1L PABPC1 PABPC3 PCK2 PDIA3 PDIA4 PDIA6 PIM1 PLAC8 PLCB1 PLIN2 PLOD2 PNRC1 PPIB PPP1CC PPP1R15B PRNP PSAT1 PTPRK
PTTG1IP RAB10 RAB2B RABGGTB RBM24 RBMS1 RELN RNASE4 RNASET2 RNF128 RNF149 ROBO1 ROCK2 RPF2 RPL10A RPL12 RPL15 RPL18AP3 RPL21 RPL22 RPL22L1 RPL24 RPL26 RPL27 RPL29
RPL30 RPL34 RPL39 RPL4 RPL7L1 RPL9 RPN2 RPS11 RPS14P3 RPS3A RPS4Y1 RSL1D1 RSL24D1 S100P SARAF SARS1 SAT1 SAT2 SDF2L1 SEL1L SELENOK SELENOS SEPHS2 SERINC1 SERINC3
SERP1 SERPINA3 SERPINC1 SERPIND1 SERPINE1 SERTAD2 SH3D19 SHMT2 SLC17A2 SLC19A2 SLC25A36 SLC25A6 SLC2A1 SLC31A1 SLC38A1 SLC38A2 SLC39A14 SLC3A2 SLC7A11 SLC7A2 SNHG16 SNHG32 SNHG8 SNX5 SNX6
SORL1 SOS1 SOWAHC SPCS2P4 SSR1 STAU1 STC2 TAF1D TCEA1 TDP2 TFPI TGFBR3 TM4SF5 TMA7 TMCC1 TMED10 TMED7 TMEM123 TMEM181 TMEM41B TMEM45B TMSB10 TOMM20 TOX3 TRAM1
TRIB3 UBC UGDH UNC50 UTRN VEGFA WARS1 XPOT YARS1 ZCCHC8 ZFAND1 ZFAND2A ZFAS1

Down-regulated or lower (312):
A1CF, ACAT2, ACLY, ACSS2, ACTB, ACTG1, ACTN4, ADRM1, AFP, AGPAT1, AKR1B1, ALDH1A1, ALYREF, ANP32E, ANXA4, APOA1, APOC2, APOC3, APOH, ASGR2, ATP1B1, ATP5F1B, ATP5MC3, ATP5MJ, ATP6V0C,
ATP6V0E2, AURKA, BEX3, BLCAP, BLOC1S2, BOLA3, BPIFB2, BUB1B, CALR, CAPNS1, CBX1, CCNA2, CCT3, CDCA4, CDCA7, CDIP1, CDK1, CDK2AP1, CDK4, CDKN3, CEBPA, CENPW, CETN2, CFAP20, CFL1,
CKS1B, CKS2, CMC2, COX8A, COXFA4, CPB2, CS, CSE1L, CST3, CTNNAL1, CYP51A1, DBI, DDX1, DEK, DHCR24, DHRS2, DKK1, DLK1, DTL, DUSP9, DUT, EGR1, EIF4A3, EIF4H, EMC4,
EMG1, EPHX1, ERH, FABP5, FADS1, FASN, FAU, FDFT1, FDPS, FDXR, FEN1, FKBP1A, FOXQ1, FTL, GAPDH, GASK1B, GCSHP5, GINS1, GLDC, GLO1, GLUD1, GMNN, GNAS, GPX1, GPX3,
GPX4, GTF3C6, H2AZ1, H3-3B, HAMP, HAT1, HAUS4, HEBP2, HJURP, HMGA1, HMGB2, HMGCR, HMGCS1, HMGN1, HMGN2, HMGN3, HNRNPA3, HSP90AA1, HSPE1, ID1, ID2, ID3, IDI1, IGF2, ISCU,
JUND, KPNA2, KRT18, KRT8, LAMTOR1, LBR, LEAP2, LOC100505937, MAD2L1, MAGED1, MARCKSL1, MCM2, MCM3, MCM4, MCM7, MEA1, MELK, MGME1, MIF, MIR1244-3, MIR4435-2HG, MLF2, MLH1, MRPL13, MRPL14,
MRPL18, MRPL27, MRPL49, MRPL51, MRPS24, MSMO1, MT-CO2, MT-ND4, MT1E, MT1HL1, MTCH1, MZT2A, NCAPG2, NDUFA1, NDUFAB1, NDUFB3, NDUFB9, NDUFS5, NEDD8, NELFCD, NEU1, NFKBIA, NME1, NME1-NME2, NME4,
NOP10, NOP56, NOTUM, NUP85, NUSAP1, OAZ1, ODC1, OIP5, ORM2, OST4, PA2G4, PABPN1, PARP1, PARP2, PBK, PCBP1, PCLAF, PCNA, PDLIM1, PEBP1, PEG10, PFN1, PFN2, PGAM1, PGRMC1,
PHB2, PKM, PLK1, PLS3, POP5, PPIA, PPIF, PPM1G, PRC1, PRDX1, PRELID1, PSMA6, PSMA7, PSMB4, PSMB5, PSMB6, PSMD1, PSME2, PTMA, PTMAP5, PTTG1, QPRT, RAB5IF, RAD51AP1, RAN,
RANBP1, RBP4, RFC4, RMI2, RPA3, RPL13AP6, RPL19, RPS16, RPS2, RPS26, RPS27L, RPS3, RPS7, RPS8, RRAGA, RRM1, RRM2, SAA4, SAC3D1, SACK1D, SCD, SDC1, SELENOW, SEM1, SERPINA7,
SF3B5, SLBP, SLC25A1, SLC25A39, SLIRP, SNRNP25, SNRPA1, SNRPB, SNRPC, SNRPD2, SNRPD3, SNRPF, SNRPG, SOD1, SP5, SQLE, SRP9, STARD7, STUB1, SUMO2, SUMO3, TCP1, THOC3, TMEM147, TMEM14A,
TMEM14B, TMEM256, TMEM97, TOMM5, TOMM6, TOP2A, TPI1, TPT1, TPX2, TRIAP1, TRIM28, TRMT5, TUBA1B, TUBA1C, TUBB, TUBB3, TUBB4B, TUBG1, TUFM, TYMS, UBE2T, UHRF1, UNG, UQCRC1, UQCRFS1,
UQCRQ, VBP1, VCP, VDAC3, VKORC1, VPS25, VRK1, XRCC5, YBX1, YWHAE, YWHAQ, ZWINT
